TMEM70
Homo sapiens, Harmonizome dataset CM4AI KOLF21J CRISPRi Gene Perturbation Atlas

transmembrane protein 70. This gene likely encodes a mitochondrial membrane protein. The encoded protein may play a role in biogenesis of mitochondrial ATP synthase. Mutations in this gene have been associated with neonatal mitochondrial encephalocardiomyopathy due to ATP synthase deficiency. Alternatively spliced transcript variants have been described. [provided by RefSeq, Feb 2010] (NCBI Entrez Gene Database, 54968)

Set type: gene perturbation
Association: gene-gene perturbation associations by differential expression of gene A following perturbation of gene B
Measurement: gene expression by RNA-seq

Increased expression (217):
PVRIG, SLC6A2, CDH5, SLC46A2, RAX, HES7, AFM, LRRC56, ZNF180, CA6, NAPSA, CD274, FPR2, PRB1, TBX22, ARHGDIB, RNF151, HNF4A, SRPX2, TMEM212, UPK3B, SP7, ADAMTSL5, PCDH9, CRYGA,
ATOH1, BMP2, BMP3, ITIH6, SERTM1, NWD2, FGF7, FAM81B, NAA11, SLC44A4, C9orf152, C9orf153, KHDC3L, KIAA2012, C1QB, KCNE2, F2, PLK5, HBZ, HRG, ZNF436, SPATA31G1, GARS1, FYB1, OTOF,
RAG2, MLN, SLC2A5, TRIM31, MYEOV, C10orf53, DEPP1, H2BC3, FAM240A, CPNE8-AS1, CFAP97D2, LHFPL7, ACP4, CFAP276, GARIN6, CFAP206, SPDYE9, DYNLRB2, LTA, GPR84, CBLN4, C3orf80, MAG, EDAR, NXPE2,
SNX20, TUBA3D, PRB2, FOXD1, SIM2, ZNF575, FRK, PABPC1L2B, OOSP1, C7, CCR7, KLRF1, TLR9, TLR8, SYK, RAB44, GABRR3, RSAD2, TBX1, APOF, MBOAT4, IL9R, ARL13A, MCIDAS, SLC17A8,
OR1B1, IGIP, XIRP2, PRSS57, SYNGR4, NOBOX, NCR3, SLC38A3, IGFBP7, LOC124901449, ERICH3, TMSB4X, CPA3, SPATA4, SERINC4, NPFFR1, RSPH10B, PCDHGA7, P2RY13, CYSLTR1, KCNN4, CATIP, IGF2, ADORA1, KCNS1,
NXNL1, EDN1, TBC1D21, TBC1D26, SH2D1B, KCNA7, CLRN1, TGM7, MEPE, CEACAM21, OR14A2, CNGB1, TEX26, SLC18A3, IRX1, CD3D, SLC36A2, NR2F1, TPH1, OR52N4, NUTM2G, TGM3, TTC36, SERPINB7, C9orf57,
MOS, SLC25A34, MYADML2, ADAP1, HHIPL2, DEFB134, ATP6V0D2, CYP2C19, CD8A, SPECC1, PAM16, TMEM82, IFT70B, MAP3K10, GREB1L, KCNG2, SLC35F1, PANK4, YJEFN3, NPNT, FAM131A, TULP4, AAK1, GARIN2, CA8,
CDH7, SLC6A15, FZD2, P4HB, TRMT5, EVI5L, MB21D2, SERPINE1, PCNX4, NAALADL1, SALL2, PTPN14, CDKL3, SUN1, TSLIG2, METTL15, CCDC85A, PRRG2, RECQL4, CDHR2, LRRC1, TSPAN18, CHFR, ABCD1, KLHDC8B,
FAM217A, TPH2, CYB5R2, PSMD13, NRG1, RWDD1, ROBO2, CNOT6L, IRGQ, RMDN2, PI4KB, TPM2, APIP, CCDC8, NT5DC3, HRK, DOK5

Decreased expression (112):
KLK14, DDTL, SEC14L5, HAP1, MEDAG, SCFD1, IKBKE, ZNF311, ADAMTSL4, AARD, CASR, AP1G2, HPCA, KCTD17, CBY3, CNTN3, FMO5, DNAH5, ZNF282, ZNF853, BTN2A1, IKZF3, XKRX, ATP8B4, SLC22A9,
CHRNB2, BRICD5, TSHZ1, GALR3, ITGB1BP2, CLCN1, TMEM70, EOLA1, ALX1, TBC1D3L, TEDC1, ZAR1L, NHLRC1, ENPP6, RP1L1, SLC46A1, MAGEA4, OR9H1, SNAP25, RAMACL, SCIN, KCNK2, UBXN10, EFCC1, CSPG4,
BEAN1, CAMK2B, PCDHA13, MAEL, GSTT2B, LGR6, DNAJB13, GRM2, MTO1, CYB561D1, STIP1, CCNJL, PF4, SEPTIN4, CRIP2, PCSK1, BLTP3A, COMMD3, ADGRD2, SLC24A3, STX3, NID1, ZNF638, DEDD2, ENOSF1,
POLR3A, ZNF154, ELP4, MYO5C, LIG3, SLX4IP, ARHGAP26, ZNF618, RNF13, ZNF682, EIF5, ISCA2, PROSER3, PKIA, DKC1, PLSCR2, HMGCR, GLA, RNF40, RPS11, WDFY1, GRIPAP1, BTBD7, KIF21A, TCEANC,
CALN1, PPHLN1, TIMP2, SDC1, RAB3C, CCDC175, IQSEC3, NUDCD3, JAM3, SYT16, DNAJC9, INSYN2A
